Gene list: GSE188458 2 V 0 HYDROGEN PEROXIDE HUMAN
Species: Homo sapiens
Database: Enrichr library RummaGEO DrugPerturbations 2025
Study: GSE188458
Set type: genes differentially expressed after treatment with a drug or compound
Resource: https://rummageo.com/

Up-regulated or higher (513):
ABCC3, RNF10, BSCL2, TMEM8B, COL4A5, BAX, AHNAK2, TRPV2, MMAB, LY6E, WNT5A, KDM4A, HEMK1, NTN4, NBR1, VPS9D1, KIAA0319L, TENM4, GOLGB1, RPL23, SLC9A1, NEK9, TSC22D1, OS9, SUGCT,
RRM2B, CDPF1, RSRP1, ITFG1, AP1S1, RTL5, TSPAN31, GFPT2, VAMP5, COPG1, ZPR1, GDNF, PRKAB2, PHPT1, SIDT2, GASK1B, EIF4G3, ATP2B4, ATOSB, FDXR, BCL2L13, ATP6V0E1, ANGPTL4, METAP1, OPLAH,
H4C15, FKBP1A, SCAMP3, DDB2, ACAD10, PTPRM, TGFBR2, CLN8, SEC31A, OSBPL3, HES2, OST4, EFNB1, LRP10, ITPKC, ANAPC16, NDUFAF8, VEGFA, CALCOCO1, SLC30A1, COLEC11, HSD3B7, KCNMA1, NDST1, ALDH1L2,
SPATA18, NOP10, ARHGEF2, MYD88, NADSYN1, SARS1, RBCK1, SLC12A4, ZKSCAN1, HSPB8, PID1, SLC38A1, ARSD, TP53INP2, LIF, C1D, DLGAP3, GALNT5, MOGS, DNAJC18, SLC67A1, KCNK2, ATOSA, ADAMTS1, UBL4A,
MFGE8, ASCC3, ANXA4, PLAT, CHAC1, MYPN, ABCA12, TSPAN10, SPRY4, CSGALNACT1, CCDC80, RGL3, TBC1D2, F3, POMGNT1, QPRT, SEZ6L2, ORAI3, PRG2, PHLDA3, SLC39A13, POFUT2, APP, SLC35E2B, MINDY1,
PPP1R3B, ZNF425, SERPINE2, CAVIN2, LTBP1, TRPM4, ECE1, ISG15, NUPR1, MVP, SESN1, CCPG1, CPNE7, ULBP1, CCDC188, DUSP3, MKNK2, SLC2A10, TXNIP, BLCAP, COG6, UNC5B, TEP1, SH3BP5L, DCTN1,
LIMA1, FN1, SLC2A3, CLIP3, LONP2, CEBPG, MAPRE3, WARS1, VPS11, MARS1, ZDHHC9, ACSL1, KHNYN, REXO2, MSI2, SWI5, DYRK3, GSN, PRAG1, APBB1, STAT6, NRBP2, MTHFD1L, MYL5, CCDC90B,
PFKFB4, TNFRSF25, SCARB1, TAX1BP1, SCUBE3, SHC1, SLC17A5, PARP3, COPA, FBLIM1, FKBP10, SPATS2, SHFL, RETSAT, IGFBP6, AVL9, SLC26A6, COL6A3, ASNS, ZNF561, XAF1, DOK7, VAT1, SCN2A, NOMO1,
ZER1, IL10RB, TARS1, IGF2R, IGFBP4, S100A11, MICAL1, FBXL2, OPTN, BTG2, EPAS1, UBE2L6, NIPSNAP1, THBS2, ABI3BP, SYVN1, PNKD, SULF1, BLOC1S2, MLLT11, NOTCH3, PLXNA3, GOLGA2, NDST2, SEC14L2,
PTPN13, WIPI1, CD4, LURAP1L, LOC102724560, ANPEP, ERRFI1, ITGA2, WNT5B, RPS27L, FUCA1, PNRC1, P4HA2, SRP54, FTH1, OGT, DHRS7, LPXN, ANXA2, VIPAS39, HTATIP2, CLDN1, CMBL, RHOQ, IFI27L2,
ADM2, TNFRSF10D, TSPAN9, SH3YL1, H2BC21, HM13, TNFAIP1, PNPLA3, AGPAT1, VSIR, LAMP1, IFT140, PPFIBP1, CCDC9B, HTRA1, CARS1, KDELR3, CD63, TRIM38, PLIN2, XPC, CRELD1, PCNX2, TRANK1, ABCD1,
TBC1D19, TUBA1A, ATF3, TRIB3, CHST11, SQSTM1, TGM2, IP6K2, PAPPA, NRCAM, PLPPR2, PLD3, MCC, EPS8L2, FCHSD2, GSDME, COL1A2, PLXNB2, C1RL, MTFR1L, C6orf89, PLK3, ZNF697, BTBD19, PRICKLE1,
SLC25A20, APH1B, TMEM59, H2AC6, DYSF, CUL7, WBP1, FNDC4, PMP22, CSTB, GPT2, CHPF2, IFI30, CCNL2, PGPEP1, MLXIP, HSPB7, YIPF1, RNF41, EREG, MPV17, ZSWIM8, TENT5A, TMEM35A, FCGRT,
ESYT1, TSC22D3, CNTNAP1, CAMK1G, KCNK6, HSF4, CD46, BCL2L1, ACER2, SEC61A1, LTA4H, DHDDS, EHD3, FAM219B, CTSB, SESN2, AFF1, TMOD2, LGALS3BP, MAN2B1, OCIAD1, AGTRAP, ABLIM3, RND3, ITGA3,
PROCR, RNF170, CAPNS1, GRN, ARFGEF2, GDF15, PNPLA6, DYNLT4, ARMCX3, DNAAF9, TFG, NPTX1, HIP1R, MDM2, TPT1, ERGIC1, DNASE1L1, DMBT1, DKK3, TNIP1, LENG8, ALS2CL, YIPF3, TRAPPC1, LARP6,
TNFRSF14, TMBIM1, PPP2R5B, RPS6KA6, EML2, NLRP1, MIA3, COMMD6, ACD, CNOT12, DUSP4, VPS8, MYO5A, LMNB2, GFPT1, STAT2, OAF, TCTA, SHISA5, KDM5B, TTYH3, PLK2, FXYD1, NEBL, STOM,
GATD3, SDC1, CAMTA2, PINK1, SLC6A15, CERCAM, RRAS, CYSTM1, CPA4, EPRS1, TRIM22, TNFRSF10B, ANKRD42, PAPSS2, NPRL2, LYNX1, ZSCAN21, MTHFD2, MAP1LC3B, APOBEC3C, MXD4, SMPD1, ERAP2, SERPINB1, CYFIP2,
RNF187, DDIT4, MIMS2, TTLL3, TMEM150A, MAST4, DHTKD1, MFSD1, GARS1, SP100, ISCU, FRMD4A, CEBPB, SUSD6, ADAMTS5, CDKN2B, ADAMTSL1, SELENOW, MEAK7, ATP6V0A1, TP53INP1, SNRPN, DSCAM, ROBO3, S100A6,
MYLK, LGALS3, GRINA, TIMP4, FASN, H2BC5, HECW2, MBTPS1, NABP1, TP53I3, NTPCR, SCNN1D, VLDLR, SIL1, HGSNAT, PMM1, AARS1, FLYWCH1, KDM4B, PIP4K2C, LAMA2, PSG4, DACH2, ICAM5, SLFN5,
MMP19, AGPAT4, GPX1, WBP2, PLXNB3, LAMB1, PSAT1, EDA2R, ATP6V1E1, TSPYL2, OGA, CD109, YBX3, ARMCX2, ARPC3, PRDX5, MCFD2, TIGAR, MAGED1, HMGCL, SND1, THBS3, DHRS1, STX12, DNER,
PSG5, PLEKHG5, OSBP, NIPAL3, CTSD, DGKA, MYCBP2, CES2, TOM1L2, LZTR1, YPEL2, INKA2, COL7A1

Down-regulated or lower (911):
MTF2, ILF3, NUP62, TP53, RRP1B, CNOT9, RSRC1, CLSPN, PTTG1, ANAPC1, CENPA, NGDN, NPAT, SACK1D, ALYREF, CDCA3, DSN1, KIF18A, CEP55, SF3B3, XPO1, POLE3, ZNF473, ARHGEF26, DIAPH3,
PMF1-BGLAP, ZGRF1, HROB, ATAD3A, PRRX1, VDAC3, TYMS, NCEH1, PPRC1, SMARCC1, MSH2, TLCD3A, FBXO5, MKI67, CDCA5, POLR3K, ECT2, CSTF1, SNRPA, CCT8, ARMC1, GPSM2, NSD2, SMCHD1, YWHAH,
DNMT3B, DYNC2I2, SFPQ, BRCA1, SHMT1, TEDC1, ERH, SERTAD4, KCNE4, HS6ST1, CBX3, SAE1, TMEM97, NEIL3, DEK, E2F8, CENPN, RNF26, CCDC15, FOS, NUP50, MAGOHB, DCAF1, CDCA7L, M6PR,
NUP88, HNRNPUL1, MCM8, NDC1, PSIP1, CDAN1, SGO2, HNRNPR, ADM, DHFR, KHDRBS1, UTP20, NOC4L, MRPS2, CEP78, MCM5, PBK, TIMELESS, NIN, CTNNAL1, SYNE2, CCNB2, CCDC150, CCDC77, SSRP1,
PCNT, PCF11, ZBTB2, GINS3, SRSF4, RBL1, LSM14B, DEPDC1B, CCDC85C, AURKA, PKN3, HNRNPA1, RAD18, H3-3B, SMC4, MTBP, AURKB, EWSR1, GEMIN4, RAN, SENP1, ANP32A, SCAF4, HNRNPDL, DTYMK,
ZNF207, PIMREG, SYDE1, DNMT1, IRAK1, NUP37, AMOTL2, ZFP42, TRIP13, PPIF, BLMH, PCBP2, BRI3BP, HAUS2, SPECC1L, MTR, DDIAS, CKS2, BRD7, WEE1, TOMM40, SMARCA5, C21orf58, SLF2, PARP1,
SRRT, SLFN11, PRPS2, SOAT1, POLA1, RBBP4, POTEF, POLE2, PGP, MRE11, PDS5B, GGCT, HSPD1, BARD1, HNRNPU, PTDSS1, CEP85, SUMO2, PLK1, HNRNPUL2, RFC4, MRTO4, HDAC7, AXL, IPO7,
MDC1, DDX54, DDX3X, GNPNAT1, LMNB1, KIF23, CDC5L, ELP4, NUP155, CCT5, XRCC6, SLC25A15, SLC43A3, TCP1, NCBP3, UBA2, NUP43, EXOSC6, PAXIP1, UPF1, TRPC6, ERCC6L, BRMS1L, IQGAP3, CHTF18,
TPM4, NPM1, RFC5, NUP188, EXOSC10, SHROOM2, TRA2B, SLC19A1, NUP93, RBM14-RBM4, GTSE1, MPHOSPH9, SHCBP1, KIF11, HMMR, CERK, LARP1, POLA2, NRGN, GPR176, TAF15, KNSTRN, MLLT1, FANCD2, PRPSAP1,
TTI1, HJURP, SMPD4, PRIM1, NOM1, HNRNPM, DDX18, SFXN2, COA7, MIS18BP1, FOSL1, SLC25A21, CSE1L, HNRNPK, NOP58, CCNE2, SRSF7, ZNF93, BTG3, FAM111B, ATAD2, C1orf21, DNAJC8, FAABTP, FOXM1,
GPRIN1, GMPS, HAUS3, CENPM, CKAP2L, TARDBP, PAXBP1, DNAJC5, XRCC5, ESCO2, AZIN1, ZNF100, CENPU, USP13, DKC1, POLD3, CYB5B, USP7, TIMCC, RAD51AP1, SLC7A1, H1-10, HMGN1, NCAPD3, ZNF551,
DLGAP5, SPC24, UHRF1, RBMX, GINS1, CHAF1A, MRPS26, MIS18A, DBF4B, LBR, MSH6, NDOR1, CORO1C, NELFB, BRIX1, SLC71A2, PSMC3IP, PIGW, SRSF1, RHNO1, HCFC1, SFMBT1, SMC1A, TTLL4, ASF1B,
XRCC3, BCL2L12, PRC1, KAT7, HAUS1, INCENP, EMP2, RNPS1, PRIMPOL, NONO, ZMYND19, ITPK1, SH3BP4, ALDH16A1, KIFC1, RAB33B, FBL, HNRNPA2B1, DCTPP1, SF1, FANCC, BUB1, PHACTR4, C4orf46, HNRNPD,
MAP3K20, ARL6IP6, RBBP7, TMEFF2, CEBPZ, SKA3, CENPL, JRK, NRF1, APOBEC3B, RNF4, ZNF726, FANCI, POLD2, HELLS, EXOSC9, TUBB4B, G2E3, PCDH7, SLTM, MTHFD1, CHD4, SRSF2, CDC25C, TUBGCP3,
WBP11, TRIM59, KAT6A, LRIG1, HAT1, IFT25, MCM3, CKAP5, HYLS1, NOP56, TJP2, ILF2, PRIM2, FANCG, DCK, CPSF7, MTMR4, PTBP1, TM4SF1, DGCR8, RAB27A, C18orf54, CEP135, PXMP2, RCC1,
CBX5, TMEM109, DHDDS, DUT, UBN1, CNRIP1, SAPCD2, PPM1G, RMI1, DNAJC9, PPP2R3B, CENPI, TMSB15B, EXO5, TBC1D4, HDGF, LDHA, BRIP1, STIL, AK2, SPAG5, UXT, RBM12, CCT4, MCM6,
HTATSF1, SKA1, CEP57L1, JADE1, VANGL1, HMGB3, NUDT15, SPDL1, PSMG1, WDR76, PPIH, WRAP53, CDC25B, DNA2, CCN2, RAPGEF1, ARHGAP19, ID2, DIAPH1, PTMA, DDX42, RRAD, MELK, CKS1B, GLI3,
MLH1, DHX15, CDC6, POC1A, HNRNPC, THOP1, SRSF9, SANBR, EEIG2, SUPT16H, ANKRD9, HNRNPAB, H2AZ1, SIVA1, LIN54, CENPB, PDSS1, SLC25A40, RRM1, SIGMAR1, TFAM, POLR1A, MAD2L1, WDR82, RANGAP1,
TRAIP, MBD4, KNTC1, TXNDC5, GPD2, DYNLL2, THAP7, ATL2, CCDC14, PPP1CC, SF3B4, EXOSC3, TMEM106C, CCT6A, LASP1, RRM2, SESTD1, EIF5, KIF18B, SNRPD2, NID1, NUP54, EZH2, FEN1, PPIL1,
CDK2, XPO7, FANCA, MAPRE1, AHCTF1, NUDCD1, CENPQ, XRCC4, LRIF1, CDCA4, DONSON, KDM3B, EXOSC8, XRCC2, NCAPG, CDC20, CPAP, ABCE1, SPC25, POLR1B, HASPIN, CENPO, HGH1, HNRNPF, TROAP,
CEP128, NIF3L1, MYH10, FMN2, KIF2C, RFLNB, WDR62, CDK5RAP2, JPT2, RHEB, SGK1, NAV2, CDCA2, TICRR, PHF19, STK39, KIF20B, ELAVL1, DAAM2, ARPIN-AP3S2, BORA, TCOF1, CKAP2, SAP30, SET,
PPP3CA, MCM10, KIF15, ERI1, TOP2A, PCLAF, HSPA8, USP1, CSTF2T, ODF2, MAZ, RBM15, CUL1, RECQL4, CASP2, FABP5, METAP2, ZW10, C1orf174, KIF22, THRAP3, SMC6, ACOD1, HSPE1, TONSL,
CHAMP1, CDC25A, SYNCRIP, HIRIP3, COASY, BIRC5, CRY1, CCNB1, PHLPP1, THOC1, S1PR1, RACGAP1, RNASEH2A, NUSAP1, HNRNPL, PMEPA1, WDR90, SNRNP40, WDHD1, MCM4, UCHL5, LRRC8C, RBM8A, MIS12, PRKDC,
SMARCB1, HNRNPA0, EIF3B, LSM4, RFWD3, RNASEH2B, PCNA, NAA15, TOPBP1, CCNA2, CBFB, ERLIN1, ELOVL5, WAPL, EXOSC2, NAE1, CAMK4, TIPE1, CBX1, TMPO, KHDRBS3, RAD54B, PNPT1, RTF1, MCMBP,
PHLPP2, IPO9, TANK, KHSRP, POGK, SAAL1, U2AF1, DSCC1, SEPHS1, GLUL, TFDP1, DEPDC1, TRIM28, RPP30, CDCA8, FAM110A, TACC3, USP39, KMT5A, ZNF22, GMNN, HMGXB4, CASP3, SAP130, SIX1,
PLK4, NUP35, ATP1A4, TCF19, MYO19, PAQR4, ZDHHC13, NUCKS1, NEDD1, PRPF38B, SUV39H2, GUCD1, ATAD5, RAD51, CCP110, TTK, CCNF, REEP4, FANCM, NAP1L1, AAAS, RTKN2, NXT1, TLNRD1, GAS2L3,
CS, NUP205, TUBA1C, DCLRE1B, EIF4A1, MASTL, DPEP2, RFC3, MTCL2, POLR1E, ACD, TEDC2, CENPH, PRPF19, ZNF530, ACTL6A, CEP192, KBTBD2, KIF4A, CMC2, CENPP, FANCB, NOL11, DARS2, ABHD2,
PARP2, RRS1, GINS4, ZWILCH, HTR1B, MBOAT2, PDXP, HAUS8, TOE1, MPG, MCUR1, BMAL2, DTL, CEP97, NOD1, SLBP, DHX33, MTAP, LIN9, CASP8AP2, GINS2, TENT4A, ANLN, MYBL2, FZD1,
TXNDC12, TTF2, CDKN3, CCDC18, MRPL9, KIF14, TUBB, STMN1, ESPL1, DUS3L, CEP152, HMGB2, SRPK1, HMGB1, PARPBP, TBP, ALDH1B1, TOP3A, CDKN2C, CEP20, FN3KRP, DAZAP2, BRCA2, PRR11, COQ2,
POLK, CCDC34, TSPAN3, RNF145, HMGN2, CHML, CEP295, FIRRM, SON, GSTCD, PBRM1, RCC2, HPS3, HSP90AB1, SLC7A2, DAG1, NUP153, ASPM, AGPAT5, RFC2, TEX30, ARHGAP11A, SRSF10, HACD3, CCDC137,
HAUS6, HIVEP3, SUN2, TELO2, VRK1, ZWINT, DBF4, BCLAF1, BRD8, FANCE, RBBP8, PIK3R4, RECQL, TRMU, LYAR, MCM7, UBE2C, HNRNPA3, TAF5L, FGF5, ICMT, RAD54L, IL7R, RNASE1, KIF24,
TPX2, ASXL1, EIF4A3, NUP107, RAI1, SRSF6, CDC45, SCARA3, OBI1, IPO8, PKMYT1, UBE2S, CDT1, UBE2T, NPR2, ORC6, ANP32B, SGO1, NCAPD2, RUMY4, GEN1, CTCF, UBR7, SMC3, LMNB2,
PKP4, DDX11, CABLES2, SLIT2, CDCA7, NEK2, TIPIN, YTHDF2, ANP32E, CCM2, NSMAF, NETO2, FIGNL1, NUDCD2, RAD21, CENPK, SNX5, CCT2, KNL1, CACYBP, DDX39A, PTGES3, E2F1, CBX2, WDR5,
CHAF1B, SLC25A10, CDK1, HACD2, KIF20A, TUBA1B, MMS22L, CENPW, HDAC2, STARD7, TWNK, BLM, BUB1B, RUMY3, POLE, PRPF4, GLO1, NASP, TENT5B, CIP2A, BUB3, MAT2A, FOXF2, ARHGAP20, TPR,
SLC25A5, FUS, UBTF, MYBL1, ETS1, MRM2, DHX9, THAP11, ARL6IP1, NCAPG2, SARS2, H2AZ2, SASS6, TUBGCP4, DDX56, HADH, ZNF367, CCNE1, LRR1, KPNB1, THOC3, U2SURP, CDKN1B, UBALD2, CENPE,
SKA2, KPNA2, CDC7, G3BP1, RTTN, DPYD, NUF2, RANBP1, H2AX, TMEM201, AKT1, NEMP1, CENPF, FAM111A, POLD1, UNG, NCAPH, ERI2, AKAP8, EHD4, BAZ1B, NAP1L4, NUP58, PSRC1, EME1,
UCK2, PAICS, RAD51D, NDC80, CLASP2, EEF2K, HMG20B, NRM, CTDSPL2, YWHAE, SUV39H1
